ACAT2
Homo sapiens, Harmonizome dataset LINCS L1000 CMAP CRISPR Knockout Consensus Signatures

acetyl-CoA acetyltransferase 2. The product of this gene is an enzyme involved in lipid metabolism, and it encodes cytosolic acetoacetyl-CoA thiolase. This gene shows complementary overlapping with the 3-prime region of the TCP1 gene in both mouse and human. These genes are encoded on opposite strands of DNA, as well as in opposite transcriptional orientation. Alternatively spliced transcript variants encoding different isoforms have been found for this gene. [provided by RefSeq, Dec 2014] (NCBI Entrez Gene Database, 39)

Link: https://ncbi.nlm.nih.gov/gene/39
Set type: gene perturbation
Association: gene-gene associations by differential expression of gene A following perturbation of gene B
Measurement: gene expression by L1000 assay

Increased expression (249):
HMGCS1, SLPI, KLK10, IFI6, PLAAT3, PDZD2, S100A7, ABLIM1, PTHLH, IFIT1, AMIGO2, CAMK2N1, EIF2S3, GATM, IFI44L, WWC1, TNFSF10, RBM34, PDZK1IP1, TUBB6, MAGEA3, INHBB, CX3CR1, HSPA6, NEBL,
IER5, LAPTM4B, ZBED2, CLEC2B, ASS1, DNAJA3, SERPINB2, CXCL10, TUBA4A, CRYAB, KRT23, LCN2, LHFPL6, BST2, KLK8, ALDH1A3, GAB2, PI3, MATN2, ADAMTS5, EGLN3, DHRS2, OPTN, C3, SOX9,
IL32, MAFB, STC2, VCAN, BAALC, IFIT3, TFRC, RGCC, S100A9, FABP7, NRCAM, CAST, SDC4, S100A12, PPA1, MEIS1, ZFP36L1, RTP4, SCGB1D2, CRK, FEZ1, KLK5, KRT14, RELB, CDR2L,
RSAD2, DEFB1, OXTR, SERPINE2, MRPS16, FSD1, HSPB8, BAMBI, EIF5A, GABRE, RSL1D1, VTCN1, OLR1, PRSS21, GABRP, PNMA2, BHLHE41, PLAAT4, ALDH7A1, AKR1C3, IL17RB, FADS3, ATP9A, ATIC, SSR3,
CARHSP1, ZMAT3, GBP2, LIMCH1, KRT81, DRAM1, SLC16A1, CYP26B1, PTGER4, BBOX1, HSPA8, MICAL2, ST6GALNAC5, RPP38, SOWAHC, NPR3, HPSE, AMOTL2, MAGEA1, FGFBP1, AMDHD2, GPRC5B, NLRP2, CORO1A, MAGEA12,
TNS3, SCEL, KCNJ15, AQP3, ARHGEF3, SRSF5, LMCD1, RAB11FIP1, KLK7, NAB1, ADAM10, CXCL11, PRAME, ABHD4, CTSV, SAMD9, MUC16, CAV2, CTNND2, CHAC1, OLFML2A, H2AC6, SPON1, EGR2, PFKFB3,
PIP, MVP, AGT, SCD, MAGEA4, GPM6B, PLK2, TKTL1, FSTL1, CLNS1A, EMC2, SPARC, COL15A1, MCL1, IFI44, SLC22A4, FSTL3, AKIP1, APBB2, EFHD1, SST, CRCT1, GPRC5A, ETHE1, LRRN3,
GRAMD2B, FDXR, SORL1, COL5A2, RAB29, CLIC3, IFITM1, TNFRSF21, TRIB3, MMD, CLC, AKAP12, TMEM100, ALDH3B2, DKK3, EDN1, NOLC1, EVI2A, FOXO1, RIN2, PROM1, CERS2, HSPA2, FZD5, ISG15,
OSMR, VPS37B, OSBPL1A, MMP10, CTTN, HSP90AB1, PTGES, DMAC2L, ITIH5, ANXA3, IL1A, EPS8L2, ANTXR1, SSPN, CA2, RASSF2, EGR1, ADIRF, EGFR, PSAP, CD44, TARS1, MFAP5, INAVA, TRIM22,
SERPINB4, CYP2J2, FJX1, POGLUT2, TOX, WNT5A, TMEM267, QPRT, SGCE, CADM1, EDN3, LPAR6, ELF3, CD70, JPT1, ACKR3, OAS2, PHF11, ABCC3, ADAR, CLCA2, SYBU, CCNE1, CXCL13

Decreased expression (249):
ACAT2 PCP4 TFF1 LYZ ACSL1 RPS4Y1 PLA2G2A BASP1 AGR2 SERPINF1 GBE1 HMGB2 EFNB2 TSPYL5 ADI1 LXN BCHE ALDH2 NPY CCL19 GATA2 CHI3L1 TARP HMGB3 MMP9
SDC2 APOC1 BCL11A MPC1 DCXR ATP8A1 TENT5C COQ8A ZBTB20 SYNE1 TFF3 PLEK GARS1 DNASE1L3 STEAP1 TMEM158 CYBA ENO2 ODC1 BCL2A1 HMG20B LTF SPON2 AGL SELENBP1
ARG2 KRT19 SEC24D PASK COPS7A ALCAM A2M NRGN LSM5 SCAF4 PRR7 NR3C2 ABCC5 CEBPA USP7 GCK FABP1 CPVL MBL2 ZNF331 TPSAB1 AMD1 CAPG RELN RNPS1
PTGS2 ARID1A LGALS13 HBB LONP2 ZBTB38 ZSCAN18 PARM1 SSX2IP ROCK2 NOTCH2NLA TMEM14B CTH SEC23A PERP SLC17A9 PDE4D ZNF589 TSPAN8 RFC5 SRGN SNCA GLB1L2 RAPSN DEF8
HLA-DOB LSP1 DYNLL1 PDE10A ST3GAL6 TBC1D9 IGFBP1 SELENOP CEP350 PHACTR2 ABHD6 CST3 AQP9 FCGRT ING3 SLC7A8 RGS4 FGR HOXC10 MLF2 AHSG LY86 APOC2 MARCKSL1 MGP
TNFSF13 ZNF274 GUCY1A1 KLHL2 ADGRF5 ENPP1 NHS ZNF580 H2AX REG1A SNTB2 ELN TPI1 NCAPD3 CDK19 TMT1A PART1 FUCA1 SFTPA2 CSGALNACT1 ATP1A1 CCNB2 SERPIND1 PNKP EPHA4
ST3GAL5 SERPINA7 HSD11B1 MPP1 CCL21 CHMP6 CD320 WTAP ALB IPO13 COCH LDOC1 EYA1 MTARC1 SH3BGRL3 AP2S1 MAGED1 DBF4 CRTAC1 HGSNAT GPNMB CYP2B6 SEC61G CD200 FGL1
ENO3 RBL2 TCTA AVL9 AKAP7 CDK13 INPP5A SCAF8 FIS1 ACSL5 SLC19A2 DUSP2 CITED2 SORBS2 H2AZ1 WDTC1 TENT5A MAP4K3 H2BC12 RRAGD DKFZP586I1420 GNA11 SEMA4C CYP4F2 P4HTM
PRKACB KRCC1 TSPAN13 CCL18 MDK NID2 NME4 COL6A2 C4BPA FLOT2 NAPA GULP1 APLP2 BNIP3 GLYAT PRKCB USP48 GCLC MAD2L1 GFOD3P PLCL2 PKM KRR1 CSTA GSAP
PSD3 PKP1 AMT OLFM1 XPNPEP1 PHACTR1 SLC25A38 ZNF329 CRHBP TIMM22 TXNIP IRX5 PHGDH WWOX UBE2S GGT5 TTN ZNF443 GTF2H5 SPRY2 TFPI CTSK IL6R PPA2
